# CPC020 MCF7 24H-floxuridine-10.0

Organism: Homo sapiens
Source: Enrichr library LINCS L1000 Chem Pert
Set type: genes differentially expressed after treatment with a drug or compound
Resource: https://clue.io/

Up-regulated or higher (97):
- ABI2 (abl interactor 2)
- ABI3BP (ABI family member 3 binding protein)
- ADAMTS8 (ADAM metallopeptidase with thrombospondin type 1 motif 8)
- ADH5 (alcohol dehydrogenase 5 (class III), chi polypeptide)
- AKR1B1 (aldo-keto reductase family 1 member B)
- APOE (apolipoprotein E)
- ARID4B (AT-rich interaction domain 4B)
- ARID5B (AT-rich interaction domain 5B)
- ARL4A (ARF like GTPase 4A)
- ARPC2 (actin related protein 2/3 complex subunit 2)
- ASCL2 (achaete-scute family bHLH transcription factor 2)
- ASCL3 (achaete-scute family bHLH transcription factor 3)
- ATG9A (autophagy related 9A)
- ATP2B2 (ATPase plasma membrane Ca2+ transporting 2)
- ATP2B3 (ATPase plasma membrane Ca2+ transporting 3)
- ATRAID (all-trans retinoic acid induced differentiation factor)
- BNIP3L (BCL2 interacting protein 3 like)
- CALM1 (calmodulin 1)
- CAPG (capping actin protein, gelsolin like)
- CCDC106 (coiled-coil domain containing 106)
- CCDC177 (coiled-coil domain containing 177)
- CCNF (cyclin F)
- CCR9 (C-C motif chemokine receptor 9)
- CD84 (CD84 molecule)
- CDC14A (cell division cycle 14A)
- CDH8 (cadherin 8)
- CEP83 (centrosomal protein 83)
- CLCN7 (Cl-/H+ antiporter 7)
- CMAS (cytidine monophosphate N-acetylneuraminic acid synthetase)
- CNOT4 (CCR4-NOT transcription complex subunit 4)
- COPZ1 (coat protein complex I subunit zeta 1)
- CREB1 (cAMP responsive element binding protein 1)
- CREB3L1 (cAMP responsive element binding protein 3 like 1)
- CYLD (CYLD lysine 63 deubiquitinase)
- DCAF11 (DDB1 and CUL4 associated factor 11)
- DCAF7 (DDB1 and CUL4 associated factor 7)
- DDB2 (damage specific DNA binding protein 2)
- DDIT4 (DNA damage inducible transcript 4)
- DDX28 (DEAD-box helicase 28)
- DDX31 (DEAD-box helicase 31)
- DGCR6L (DiGeorge syndrome critical region gene 6 like)
- DIPK1A (divergent protein kinase domain 1A)
- DPYSL4 (dihydropyrimidinase like 4)
- DTL (denticleless E3 ubiquitin protein ligase adapter)
- DTX2 (deltex E3 ubiquitin ligase 2)
- DUSP22 (dual specificity phosphatase 22)
- EDEM3 (ER degradation enhancing alpha-mannosidase like protein 3)
- ELOVL6 (ELOVL fatty acid elongase 6)
- ENDOU (endonuclease, poly(U) specific)
- FAM163A (family with sequence similarity 163 member A)
- FOXC2 (forkhead box C2)
- FOXI1 (forkhead box I1)
- FSHB (follicle stimulating hormone subunit beta)
- GDF10 (growth differentiation factor 10)
- GGCX (gamma-glutamyl carboxylase)
- GNL3L (G protein nucleolar 3 like)
- GRK6 (G protein-coupled receptor kinase 6)
- GUF1 (GTP binding elongation factor GUF1)
- H2BC8 (H2B clustered histone 8)
- HEBP1 (heme binding protein 1)
- HLF (HLF transcription factor, PAR bZIP family member)
- HLTF (helicase like transcription factor)
- HNRNPA3 (heterogeneous nuclear ribonucleoprotein A3)
- HTR5A (5-hydroxytryptamine receptor 5A)
- HUNK (hormonally up-regulated Neu-associated kinase)
- HUS1 (HUS1 checkpoint clamp component)
- IFNW1 (interferon omega 1)
- IL16 (interleukin 16)
- IL21R (interleukin 21 receptor)
- IL9R (interleukin 9 receptor)
- INF2 (inverted formin 2)
- IPO9 (importin 9)
- IQGAP1 (IQ motif containing GTPase activating protein 1)
- ITIH4 (inter-alpha-trypsin inhibitor heavy chain 4)
- JUN (Jun proto-oncogene, AP-1 transcription factor subunit)
- KBTBD2 (kelch repeat and BTB domain containing 2)
- KDM6A (lysine demethylase 6A)
- LOXL1 (lysyl oxidase like 1)
- MAU2 (MAU2 sister chromatid cohesion factor)
- NOSIP (nitric oxide synthase interacting protein)
- NR1H2 (nuclear receptor subfamily 1 group H member 2)
- NSMAF (neutral sphingomyelinase activation associated factor)
- NUP214 (nucleoporin 214)
- PIK3R4 (phosphoinositide-3-kinase regulatory subunit 4)
- PKP3 (plakophilin 3)
- PLPBP (pyridoxal phosphate binding protein)
- PPFIBP2 (PPFIB scaffold protein 2)
- PPIA (peptidylprolyl isomerase A)
- PTK2B (protein tyrosine kinase 2 beta)
- STOML2 (stomatin like 2)
- SUGCT (succinyl-CoA:glutarate-CoA transferase)
- TG (thyroglobulin)
- UBQLN2 (ubiquilin 2)
- WASHC3 (WASH complex subunit 3)
- ZWINT (ZW10 interacting kinetochore protein)
- ZXDB (zinc finger X-linked duplicated B)
- ZXDC (ZXD family zinc finger C)

Down-regulated or lower (62):
ADCY1, CXCL2, ARRB2, PTPN13, GPATCH3, CNIH1, CETN3, GPAA1, EHD1, PPIB, ATP6V1D, OXCT1, RECK, CIAO3, DSP, CDH2, CDKL5, GPR37L1, ZNF862, TFDP1, ELK4, CD7, DAXX, AGL, CD47,
STAT5B, ATP2A3, DTNB, CDH18, APBB2, ARMC8, PTPRK, GORASP2, FBRS, DDX27, HROB, PPIC, CRB1, ARHGAP28, LYST, DEGS1, BTN3A1, ENOPH1, PPID, RPN1, ARHGEF40, ASB1, CD84, NET1, CDC14A,
GFI1B, ELAVL1, CEP104, ITGB5, SGF29, GABRR2, MTMR1, CD86, GK, NOP14-AS1, ACOT13, CHD7
